Organism: Homo sapiens
Source: Harmonizome dataset Tahoe Therapeutics Tahoe 100M Perturbation Atlas
Set type: drug perturbation
Association: gene-drug perturbation associations by differential expression of gene following drug perturbation
Measurement: gene expression by RNA-seq

Increased expression (100):
RPS12, HSP90AA1, RPL4, RPL37A, RPS3, HSP90AB1, RPS6, HLA-B, RPLP1, RPS8, RPS19, TMSB10, RPS17, RPL31, RPS27A, RPL36, RPS13, RPL26, PTMA, AREG, DSPP, RPL37, INTS6, RPL9, RACK1,
ENO1, ZSWIM6, HLA-A, UBC, ASPH, RPLP2, PKM, BRD2, TPT1, DNAJA1, RPL12, RPS14, CALM1, EIF1, CLDN4, RPS2, RPL18, FTL, SLC38A2, RPL35A, RPL23, RPS27, HSP90B1, RPS29, RPL27,
RPS18, RPL30, S100P, IFI6, TPI1, EEF1G, EEF2, RPL19, CALM2, RPS5, SET, RPL3, LOC102724023, SRRM1, RPL35, LRRC23, KRT18, ITPRID2, CEACAM5, ENO2, KTN1, TPM4, RPL10A, S100A11, YBX1,
PABPC1, RPL5, RPL14, FBXO11, IFITM3, PRDX1, ATF4, NAP1L1, APLP2, LDHA, IFI27, SEMA3B, CATSPERB, PPP1R15A, JUN, HNRNPDL, AKAP12, HNRNPH1, COX6C, P4HB, LAMA4, EIF4G1, PHLDA1, CALR, SRRM2

Decreased expression (100):
- EPS8 (EGFR pathway substrate 8, signaling adaptor)
- MDM2 (MDM2 proto-oncogene)
- THSD4 (thrombospondin type 1 domain containing 4)
- PTPRR (protein tyrosine phosphatase receptor type R)
- FLNB (filamin B)
- PDE4D (phosphodiesterase 4D)
- PRELID2 (PRELI domain containing 2)
- FAT1 (FAT atypical cadherin 1)
- SHROOM3 (shroom family member 3)
- PTPRK (protein tyrosine phosphatase receptor type K)
- MSI2 (musashi RNA binding protein 2)
- GPRC5A (G protein-coupled receptor class C group 5 member A)
- TRIM2 (tripartite motif containing 2)
- PTPRG (protein tyrosine phosphatase receptor type G)
- TBL1XR1 (TBL1X/Y related 1)
- RAD51B (RAD51 paralog B)
- PLAC8 (placenta associated 8)
- MYOF (myoferlin)
- SLCO1B3 (solute carrier organic anion transporter family member 1B3)
- FOXO1 (forkhead box O1)
- BACE2 (beta-secretase 2)
- ITGA6 (integrin subunit alpha 6)
- FOXP1 (forkhead box P1)
- MON2 (MON2 regulator of endosome-to-Golgi trafficking)
- TCF12 (transcription factor 12)
- GMDS (GDP-mannose 4,6-dehydratase)
- LGR5 (leucine rich repeat containing G protein-coupled receptor 5)
- SMYD3 (SET and MYND domain containing 3)
- ZFAND3 (zinc finger AN1-type containing 3)
- PKP2 (plakophilin 2)
- P3H2 (prolyl 3-hydroxylase 2)
- UBE2H (ubiquitin conjugating enzyme E2 H)
- TAS2R14 (taste 2 receptor member 14)
- ETNK1 (ethanolamine kinase 1)
- PATJ (PATJ crumbs cell polarity complex component)
- AGAP1 (ArfGAP with GTPase domain, ankyrin repeat and PH domain 1)
- PRSS3 (serine protease 3)
- CALB1 (calbindin 1)
- PCDHB16 (protocadherin beta 16)
- RFX3 (regulatory factor X3)
- TBC1D8 (TBC1 domain family member 8)
- GCNT3 (glucosaminyl (N-acetyl) transferase 3, mucin type)
- SBF2 (SET binding factor 2)
- GFPT1 (glutamine--fructose-6-phosphate transaminase 1)
- PTPN13 (protein tyrosine phosphatase non-receptor type 13)
- IMMP2L (inner mitochondrial membrane peptidase subunit 2)
- NFIA (nuclear factor I A)
- BTBD9 (BTB domain containing 9)
- LRBA (LPS responsive beige-like anchor protein)
- CSTPP1 (centriolar satellite-associated tubulin polyglutamylase complex regulator 1)
- RNF213 (ring finger protein 213)
- LPP (LIM domain containing preferred translocation partner in lipoma)
- ETV6 (ETS variant transcription factor 6)
- FGD4 (FYVE, RhoGEF and PH domain containing 4)
- RHPN2 (rhophilin Rho GTPase binding protein 2)
- ABHD17C (abhydrolase domain containing 17C, depalmitoylase)
- TXNRD1 (thioredoxin reductase 1)
- NOS1AP (nitric oxide synthase 1 adaptor protein)
- KCNK1 (potassium two pore domain channel subfamily K member 1)
- CCSER1 (coiled-coil serine rich protein 1)
- SLC7A11 (solute carrier family 7 member 11)
- MYO1D (myosin ID)
- ZC3HAV1 (zinc finger CCCH-type containing, antiviral 1)
- WWC1 (WW and C2 domain containing 1)
- SMCHD1 (structural maintenance of chromosomes flexible hinge domain containing 1)
- IGF2BP2 (insulin like growth factor 2 mRNA binding protein 2)
- STAT1 (signal transducer and activator of transcription 1)
- JMJD1C (jumonji domain containing 1C)
- DENND1A (DENN domain containing 1A)
- AOPEP (aminopeptidase O (putative))
- MED13L (mediator complex subunit 13L)
- ANKRD17 (ankyrin repeat domain 17)
- SEC31A (SEC31 homolog A, COPII component)
- TSPAN8 (tetraspanin 8)
- GDF15 (growth differentiation factor 15)
- BIRC6 (baculoviral IAP repeat containing 6)
- AVL9 (AVL9 cell migration associated)
- ARHGAP26 (Rho GTPase activating protein 26)
- PPARG (peroxisome proliferator activated receptor gamma)
- ANK3 (ankyrin 3)
- TNRC18 (trinucleotide repeat containing 18)
- HSPA5 (heat shock protein family A (Hsp70) member 5)
- SLC35A3 (solute carrier family 35 member A3)
- CDC42BPA (CDC42 binding protein kinase alpha)
- AP3B1 (adaptor related protein complex 3 subunit beta 1)
- MKLN1 (muskelin 1)
- CDK13 (cyclin dependent kinase 13)
- TNFRSF10B (TNF receptor superfamily member 10b)
- CLINT1 (clathrin interactor 1)
- VPS13C (vacuolar protein sorting 13 homolog C)
- OSBPL3 (oxysterol binding protein like 3)
- CANX (calnexin)
- RIN2 (Ras and Rab interactor 2)
- MARCHF6 (membrane associated ring-CH-type finger 6)
- ASCC3 (activating signal cointegrator 1 complex subunit 3)
- SH3RF1 (SH3 domain containing ring finger 1)
- LUC7L2 (LUC7 like 2, pre-mRNA splicing factor)
- RNF19A (ring finger protein 19A, RBR E3 ubiquitin protein ligase)
- NF1 (neurofibromin 1)
- MAML2 (mastermind like transcriptional coactivator 2)

Gene set: SBI-0640756_LoVo
SBI-0640756 perturbation in LoVo cell line (Tahoe Therapeutics)
